# LJP006 BT20 3H-BMS-345541-0.37

Organism: Homo sapiens
Source: Enrichr library LINCS L1000 Chem Pert
Set type: genes differentially expressed after treatment with a drug or compound
Resource: https://clue.io/

Up-regulated or higher (14):
SPINK1, COL11A1, FKBP1B, EVI2A, SERPINA1, CA2, TXNIP, DCK, PFKL, TWIST1, EPCAM, SOX4, ENPP2, TUBA1A

Down-regulated or lower (15):
- AGR2 (anterior gradient 2, protein disulphide isomerase family member)
- BASP1 (brain abundant membrane attached signal protein 1)
- CLIC3 (CLIC family member 3)
- CLU (clusterin)
- GPRC5A (G protein-coupled receptor class C group 5 member A)
- HOPX (HOP homeobox)
- IGHD (immunoglobulin heavy constant delta)
- IGHM (immunoglobulin heavy constant mu)
- MALL (mal, T cell differentiation protein like)
- NEFL (neurofilament light chain)
- OLFM1 (olfactomedin 1)
- PPARG (peroxisome proliferator activated receptor gamma)
- SCEL (sciellin)
- SERPINE2 (serpin family E member 2)
- TPD52L1 (TPD52 like 1)
